Organism: Mus musculus (genes given as human orthologs)
Source: ChEA3 benchmark signatures
Content: genes that go up after a single transcription factor is knocked out, knocked down or overexpressed (GEO study)

Genes (261):
A2M, AASS, ABCA1, ABHD1, ACOT1, ACOT9, ACOX1, ACTG1, ADAM9, ADAMTS1, ADAT2, AKAP12, ALOX5AP, APCS, APOBEC1, ARL2BP, ATG16L1, ATP2A2, AVPR1A, B3GALT1, B4GALT1, BCKDHB, BCL3, BHMT, BICC1,
BNIP3, BTG2, CAP1, CBFB, CCN2, CCNF, CCNL1, CD14, CD24, CDKN1A, CEBPB, CEBPD, CEMIP2, CFH, CHAC1, CHKA, CLP1, CLPX, COL1A2, COL3A1, COX6B2, CREB3L2, CRELD2, CRP, CRYBB3,
CRYBG1, CSF2RBP1, CTSC, CTSF, CXCL1, CYB561, CYGB, CYP17A1, CYP39A1, CYP7B1, DDIT4, DENND2B, DERL3, DMBT1, DNAJB9, DNAJC12, DNAJC3, DSTN, DUSP1, E2F8, EFNA1, EGFR, EGR1, EIF1, ELL,
ELL2, ELOVL5, EPPK1, EPS15, ERRFI1, FABP5, FBXO31, FGF1, FKBP5, FLNB, FN1, FOS, FOXA3, FOXQ1, FUS, GADD45G, GAS6, GBP6, GCK, GDPD3, GJA1, GJB2, GLUL, GNAT1, GPCPD1,
GPX3, GRN, GSN, H3-3B, HAMP, HAO1, HEATR1, HELZ2, HERPUD1, HIPK3, HMOX1, HNF4A, HNRNPH2, HSP90B1, HSPA5, HSPD1, HYI, IBTK, IER2, IER3, IFRD1, IGFBP1, IK, IL13RA1, IL17RA,
IL1R1, INHBB, IRF6, ITIH3, JMJD1C, JUN, JUNB, KDM2B, KLF10, KLF2, KRT19, LBP, LCN2, LDHA, LITAF, LPGAT1, LPIN1, LRG1, LRRC8A, LYSMD3, LYVE1, MAP3K1, MAP7D1, MARCO, MAT1A,
MGP, MOCS1, MT1A, MT2A, MYD88, NAMPT, NFIL3, NFKBIZ, NNMT, NOP58, NRBP2, NRP1, NUCB2, NUDT7, NUP210, OAT, OBP2A, ONECUT1, OSMR, PAPSS1, PARP14, PARP16, PAWR, PDGFC, PER1,
PIM3, PLAC8, PLEKHA1, PLIN2, PLIN5, PLK3, PLSCR1, PNRC1, PROX1, PRTN3, PRXL2B, PTP4A1, PTPN1, QPCT, RAB30, RCL1, RETSAT, RGS5, RHOB, RNF103, RPAP3, RUSC2, S100A6, S100A8, S100A9,
SAA1, SAA2, SAA3P, SAA4, SAP30, SAT1, SCARA5, SCARB1, SEC14L4, SERPINA10, SERPINA12, SERPINE1, SGMS1, SKAP2, SKIL, SLC16A1, SLC17A2, SLC25A47, SLC30A5, SLC38A2, SLC39A14, SLC41A1, SLC41A2, SLC45A3, SLC7A2,
SNX10, SNX17, SOCS2, SOCS3, SOWAHC, SPP1, ST3GAL4, ST3GAL5, ST6GAL1, STAT3, STEAP4, SYT12, TACC2, TARS1, TAT, TENT5C, TGM1, TGM2, THBD, TIFA, TIMP1, TIPARP, TIRAP, TLR2, TMEM184C,
TNFRSF1A, TRIM24, TSTD1, UGCG, UNG, USP18, USP33, WSB1, XDH, ZFP36, ZFP36L1

Experiment: NR1I3 KNOCKIN MOUSE GSE40120 CREEDSID GENE 3069 UP
